# GSE198434 1 V 0 ASPIRIN HUMAN

Organism: Homo sapiens
Source: Enrichr library RummaGEO DrugPerturbations 2025
Set type: genes differentially expressed after treatment with a drug or compound
Resource: https://rummageo.com/

Up-regulated or higher (1648):
AACS ABCA1 ABCA2 ABCB11 ABCB4 ABCB6 ABCC3 ABCC4 ABCD1 ABCG1 ABCG2 ABHD3 ABHD4 ABHD6 ABHD8 ABL1 ABO ACAA1 ACAA2 ACAD11 ACADM ACADVL ACBD4 ACBD5 ACKR2
ACKR4 ACLY ACO2 ACOT1 ACOT11 ACOT13 ACOT2 ACOT7 ACOX1 ACOX3 ACSF2 ACSL1 ACSL3 ACSL4 ACSL5 ACSM3 ACSS2 ACTR1B ACVR1B ACVR1C ACY1 ADAD2 ADAM10 ADAM12 ADAM15
ADAM17 ADAM8 ADCK2 ADCY9 ADD1 ADGRA3 ADGRG5 ADGRG7 ADIPOR1 ADIPOR2 ADM ADORA2A ADORA2B ADRA2A ADSS2 AFG3L2 AFTPH AGAP1 AGMAT AGPAT2 AGPAT3 AIDA AIFM2 AIFM3 AK2
AK3 AK4 AK7 AKAP1 AKR1B10 AKR1C2 AKR1C3 ALAS1 ALDH18A1 ALDH1A1 ALDOC ALKBH5 ALKBH7 AMZ2 ANAPC16 ANGPTL4 ANKH ANKRD11 ANKRD12 ANKRD22 ANKRD37 ANKRD46 ANKRD9 ANO6 ANP32E
ANXA4 AOAH AP3S1 APELA APLN APLP2 APMAP APOBEC1 APOBEC3B APOBEC3C APOL6 APP APPL2 AQP12A AQP12B AQP7 AQP8 ARAP1 ARF3 ARG2 ARHGAP26 ARHGAP35 ARHGAP45 ARHGEF18 ARHGEF2
ARHGEF40 ARID3A ARID5A ARK2N ARL2 ARL4A ARL6IP1 ARL6IP5 ARLN ARMC10 ARPIN-AP3S2 ARRB1 ARRB2 ARRDC3 ARRDC4 ASB13 ATF4 ATG10 ATG9A ATL3 ATN1 ATOSB ATP10B ATP1A4 ATP1B3
ATP2B1 ATP9A ATXN1 ATXN7L3 AUH AURKAIP1 AURKC AUTS2 AVPI1 AXL AZIN2 B3GALT1 B4GALT1 B4GALT5 BABAM2 BAHD1 BAMBI BBC3 BBX BCAR3 BCAS4 BCKDK BCL2L13 BCL2L2 BCL7A
BCO1 BDH1 BHLHE40 BICD2 BIRC3 BKGD BLOC1S5 BLVRB BMP1 BMX BNIP2 BNIP3 BNIP3L BOLL BPNT1 BPNT2 BRI3BP BSG BSPRY BTBD3 BTG3 C11orf24 C13orf46 C14orf180 C17orf78
C19orf25 C19orf67 C1D C1orf115 C1orf116 C1orf210 C1RL C3orf18 C3orf70 C5AR1 C5orf15 C8orf33 C8orf82 CA1 CA9 CAB39 CABP7 CADM1 CALM3 CAMK1G CAMK2D CAMK2N1 CAPN12 CAPN14 CARHSP1
CARNMT1 CASKIN2 CASP7 CAV1 CAV2 CBX1 CCDC127 CCDC158 CCDC85C CCDC92 CCNE2 CCNG1 CCNG2 CCNI CCNJL CCNY CCSAP CD164 CD2AP CD40 CD47 CD59 CD68 CD9 CDA
CDC42EP2 CDC50A CDC50B CDCP1 CDIP1 CDK18 CDK19 CDK20 CDK8 CDPF1 CDS2 CDYL2 CEACAM1 CEACAM5 CEACAM7 CEBPA CEBPD CEBPG CEMIP CENPN CERS2 CES2 CES3 CFAP20 CFAP57
CFAP96 CFB CFDP1 CFH CHD3 CHKA CHLSN CHMP4B CHMP4C CHMP5 CHORDC1 CHP2 CHPF CHRNB1 CIAO2A CIB2 CIDEB CIDEC CIMAP1B CIPC CITED2 CKB CKS1B CLDN4 CLDN7
CLIC3 CLIC6 CLIP2 CLMB CLOCK CLSTN1 CMAS CMBL CMIP CMPK2 CNGA1 CNIH4 CNN3 CNNM1 CNPPD1 CNTFR COL15A1 COL17A1 COL1A1 COL2A1 COL5A3 COMMD3-BMI1 COQ10B CORIN CORO2A
COX15 COX5B CPNE5 CPOX CPT1A CPT2 CPXM2 CRAT CREB3L3 CREB3L4 CREBRF CREG2 CRYBG2 CRYL1 CSNK1A1 CSPG5 CSRNP1 CSTB CSTPP1 CTDSP2 CTDSPL2 CTSD CTSL CTSV CTSZ
CXADR CXorf38 CYB5D2 CYCS CYP2B6 CYP2S1 CYP2U1 CYP4F2 CYP51A1 DAB2IP DAG1 DAPK2 DARS1 DAZAP2 DBI DCAF6 DDA1 DDAH2 DDB2 DDI2 DDIT4 DDR1 DEDD2 DEGS1 DENND1A
DENND5A DESI2 DHCR24 DHCR7 DHRS11 DHRS3 DHRS9 DIAPH2 DIPK2A DLG5 DLST DMBT1 DNAH10 DNAH11 DNAI4 DNAJA3 DNASE2B DNM3 DNPEP DOCK6 DOK7 DPM3 DPY19L1 DRC8 DSC3
DSG2 DTX4 DUOX2 DUS4L DUSP3 DVL2 DYRK2 DZIP1 E2F2 ECE1 ECH1 ECM1 EEF1AKMT2 EEF2 EEF2K EEIG1 EFCAB5 EFNA1 EFNA2 EFNA3 EFNB1 EFR3B EGFL7 EGLN1 EGLN3
EIF4A2 EIF4B EIF4E3 EIF4EBP2 EIF4G2 EIF4H EIF5 ELF3 ELF4 ELFN2 ELOVL1 ELOVL5 ELOVL6 ELP5 EML3 EMP1 ENO1 ENO2 ENPP1 ENTHD1 ENTPD2 EPAS1 EPB41 EPB41L1 EPB41L4B
EPCAM EPHA10 EPHB2 EPHB4 EPHX1 EPS8L1 ERAP1 ERAP2 ERBIN ERG28 ERICH4 ERMP1 ERO1A ESAM ESCO1 ESPN ESRRA ESYT1 ESYT2 ETF1 ETFA ETFDH ETHE1 ETV6 EVX1
EXD3 EXOC6B FA2H FABP7 FADS2 FADS6 FAM110A FAM110C FAM120C FAM13A FAM149B1 FAM162A FAM177B FAM220A FAM228A FAM234A FAM3B FAM53B FASN FBXL19 FBXL3 FBXO2 FBXO36 FBXO42 FBXO44
FBXO46 FCGBP FCGRT FDFT1 FDPS FDX1 FEM1C FGF11 FGFBP1 FGFR2 FGFRL1 FHIP1A FHL2 FKBP4 FLVCR1 FNDC10 FNDC11 FOSL2 FOXK2 FOXN3 FOXO1 FOXO4 FOXQ1 FPGS FRY
FUOM FUT3 FUT8 FXYD3 FYTTD1 FZD5 FZD7 FZR1 GABRA2 GAD1 GADD45A GADD45B GAL3ST1 GALE GALM GALNT1 GALNT2 GAPDH GAREM1 GAS2L3 GBE1 GBP5 GCHFR GCLC GCNT2
GCNT3 GDE1 GDF15 GDNF GFOD1 GFOD2 GGT6 GINM1 GIT1 GJD3 GLB1L2 GLO1 GLYAT GNA12 GNAS GNB1 GNG12 GNPDA1 GPA33 GPAT2 GPCPD1 GPHN GPR108 GPR15LG GPR160
GPR37L1 GPRIN2 GPX3 GPX4 GRAMD2A GRAMD2B GRAPL GRB2 GRHL1 GRIN2B GRK2 GRK3 GSDMB GTF2A2 GTF2F2 GTF3C3 GUCD1 GUCY2D H1-0 H1-10 H2AJ H3-4 H3C7 HACL2 HADH
HADHA HADHB HAPLN2 HAS3 HAUS6 HAVCR1 HCN3 HDAC11 HDGF HDHD3 HEBP1 HECA HELZ2 HERC5 HEXA HEXIM1 HHLA2 HIF1A HIGD1A HILPDA HKDC1 HLA-DQB2 HLA-DRA HLA-DRB5 HMCES
HMGA1 HMGB2 HMGCR HMGCS1 HMGCS2 HMGN1 HMGN2 HMOX1 HNF1A HNRNPH3 HOMER2 HOOK2 HOXB13 HRC HS3ST1 HS6ST1 HSD11B1L HSD11B2 HSD17B2 HSD3B1 HSD3B2 HSDL2 HSPA13 HSPG2 HTRA2
ICOSLG ID1 ID3 IDH1 IDI1 IFIT5 IFNGR2 IFRD1 IFT57 IFT70A IGBP1 IGFBP3 IGFBP4 IGSF3 IGSF9 IL10RB IL13RA1 IL20RA IL2RG IL4R IL6R IMMP2L IMMT IMPA2 INIP
INPP5A INPP5J INSIG1 INSIG2 INSR IPMK IQSEC3 IRAK2 IRF1 IRF7 ISCA1 ISM2 IST1 ITGB1 ITGB2 ITGB5 ITGB6 ITPK1 IZUMO4 JADE2 JAG1 JAK1 JAML JOSD1 JUND
KANSL3 KCNC3 KCNF1 KCNG1 KCNG3 KCNH8 KCNMB4 KCTD11 KCTD17 KCTD4 KCTD5 KCTD9 KDM4B KDM6B KHNYN KIAA0040 KIAA1191 KIAA1958 KIT KLF11 KLF13 KLF4 KLHDC7A KLHL31 KLHL36
KRABD4 KRCC1 KRT20 LAGE3 LAMB3 LAMC1 LAP3 LBHD2 LBR LDAF1 LDHA LDHD LDLR LEAP2 LETMD1 LGALS1 LGALS4 LHX2 LIMK1 LLGL1 LMBR1 LMTK1 LMTK3 LNX2 LOC112694756
LONP2 LPAR5 LPCAT3 LPIN1 LPIN2 LPL LRG1 LRIF1 LRP3 LRP5 LRRC1 LRRC10B LRRC19 LRRC31 LRRC8A LRRC8D LRRC8E LRRFIP2 LTBP1 LYPD6 LZTS2 MAB21L3 MAB21L4 MACROD1 MACROH2A2
MAGT1 MAIP1 MAL2 MALL MANEAL MAP1LC3B MAP2K2 MAP3K11 MAP4K2 MAP4K5 MAPK1 MAPK3 MAPK6 MAPK8 MAPRE3 MARCKS MARVELD1 MARVELD2 MARVELD3 MAST2 MAST4 MBNL1 MBOAT7 MCFD2 MCU
MDK MEGF8 MEPCE MERTK METAP1 METRNL MFN2 MGAT4A MGLL MGST1 MICA MICB MICOS10-NBL1 MIER1 MIER3 MIGA2 MINDY1 MIURF MKNK2 MLXIPL MMAB MMP28 MNMIP1 MOCS1 MOGAT2
MOGAT3 MPC1 MPP7 MPV17L MPZL2 MPZL3 MRPL34 MRPL49 MRRF MSANTD3-TMEFF1 MSMO1 MT3 MTCL2 MTFP1 MTFR1L MTHFD1L MTMR10 MTMR3 MUC17 MUC20 MUSK MVD MX1 MX2 MXD1
MXI1 MYCBP2 MYD88 MYH9 MYL6B MYO18B MYO1B MYO1D MYO1E MYO9B MYRF MYRFL MYT1 MYZAP N4BP1 N4BP3 NAA35 NAA40 NAA50 NADK2 NAGS NASP NBR1 NCKIPSD NCOA3
NDNF NDRG1 NDRG2 NDST1 NECTIN1 NEDD9 NELL2 NETO2 NEURL1B NFE2L1 NFE2L3 NFIL3 NFKBIB NGEF NGLY1 NHEJ1 NHERF1 NHSL3 NIBAN2 NIPA1 NIPSNAP1 NIPSNAP2 NLRP6 NLRX1 NMRK1
NMT2 NMU NOD2 NOL3 NOL4L NPAS2 NPC1 NPTXR NQO2 NR1D1 NR1D2 NR1H3 NR1H4 NR2F6 NRARP NREP NSD2 NT5DC1 NTPCR NUCKS1 NUPR1 NYNRIN OAF OARD1 OAS1
OASL OCLN OCRL ODAPH OPLAH OPN3 OPTN OR1D2 OR52W1 ORAI3 ORMDL3 OSBPL11 OSBPL1A OSBPL8 OSER1 OSGIN1 OSTF1 OSTM1 OTUB2 OTUD7A OXR1 OXSR1 P2RX4 P2RY2 P4HA1
P4HA2 PABIR1 PACS1 PADI1 PADI2 PAICS PALS1 PANK3 PAPOLA PAQR4 PAQR5 PARP3 PATL1 PAX8 PCDH1 PCDHB16 PCDHGA5 PCGF2 PCIF1 PCK1 PCK2 PCLO PCNP PCP4L1 PCSK4
PCSK9 PCYT2 PDE3A PDE6D PDE9A PDK2 PDK3 PDK4 PDLIM2 PDLIM4 PDP2 PDPK1 PDS5A PDS5B PDXK PDZD2 PDZK1 PEDS1 PER1 PER3 PERP PEX11A PEX13 PEX19 PFKFB2
PFKFB3 PFKFB4 PFKL PFKP PFN2 PGAM4 PGAP1 PGAP6 PGBD5 PGK1 PGM1 PGPEP1 PGRMC1 PGRMC2 PHB2 PHEX PHF1 PHF10 PHF13 PHGDH PHGR1 PHKA2 PHLPP1 PID1 PIEZO1
PIGV PIGZ PIK3C2B PIM2 PIR PITPNM1 PITPNM2 PKIB PKLR PKM PKN1 PLA2G12A PLA2G12B PLAGL1 PLAGL2 PLCB3 PLCD3 PLCE1 PLEKHA1 PLEKHA2 PLEKHA8 PLEKHF2 PLEKHG6 PLIN1 PLIN2
PLOD1 PLOD2 PLPBP PLPP1 PLXNA1 PMM1 PNCK PNPLA3 PNPO POC1A POFUT1 POLD1 POLDIP3 POLR1D POLR2H POMGNT1 PPARA PPARD PPDPF PPFIA3 PPFIA4 PPM1A PPME1 PPP1CB PPP1CC
PPP1R11 PPP1R13L PPP1R14C PPP1R14D PPP1R16A PPP1R2 PPP1R3B PPP2R5A PPP2R5D PPTC7 PRAG1 PRAP1 PRCP PRDM16 PRDX1 PRDX2 PRDX5 PRELID2 PRELID3B PRICKLE3 PRKAA2 PRKAB1 PRKAB2 PRKAR1B PRKCA
PRKCB PRKCD PRMT2 PRPF38B PRR13 PRR5L PRRG4 PRSS12 PRSS23 PRSS3 PRTFDC1 PRUNE2 PRXL2A PSCA PSD4 PTBP3 PTDSS1 PTGR1 PTK2 PTK6 PTP4A2 PTPN1 PTPN6 PTPRF PTPRH
PTPRR PTTG1 PTTG1IP PUS10 PWWP2A QPCT QRSL1 R3HDM2 RAB11FIP4 RAB30 RAB40C RAB42 RAB4B RAB5B RAB6B RAB8B RAD21 RAI14 RALGPS1 RALGPS2 RAP1GDS1 RAP2B RAPGEF1 RARA RASA3
RASD2 RBCK1 RBKS RBM7 RCAN1 RCOR2 RDH10 RDH11 REEP6 RELL1 RERE RETSAT RFFL RFK RFX2 RGPD1 RHEB RHOB RHOBTB1 RHOF RHOU RIMKLA RIN2 RINL RIPK4
RMP64 RNASE1 RNASE12 RNASE3 RNF10 RNF114 RNF122 RNF128 RNF138 RNF144A RNF152 RNF168 RNF170 RNF183 RNF186 RNF19B RNF2 RNF208 RNF223 RNF227 RNF24 RNF5 RPS6KA1 RPS6KA6 RRAGA
RRAGD RRAS2 RREB1 RTN2 RTN3 RTN4 RTN4R S100A14 S100A9 SACK1D SAMD10 SAMD13 SAMTOR SAV1 SC5D SCAF1 SCAMP1 SCAMP5 SCAP SCARB1 SCARB2 SCD SCIN SCML1 SCNN1A
SCNN1B SCNN1G SCO1 SCO2 SCPEP1 SDCBP SDCBP2 SDHD SDR42E1 SEC14L2 SEC14L5 SEC23A SECTM1 SEMA4B SEMA5A SERGEF SERINC2 SERP2 SERTAD2 SESN1 SETD3 SETD9 SEZ6L2 SFTPA2 SFXN1
SGK3 SGPL1 SGPP2 SH2B2 SH2B3 SH2D4A SH3BGRL2 SH3BP1 SH3BP2 SH3D19 SH3GL1 SH3PXD2A SHANK3 SHC1 SHFL SHOC2 SHROOM1 SIPA1 SIRT2 SIRT5 SIRT6 SLC11A2 SLC13A3 SLC16A1 SLC16A14
SLC16A3 SLC16A9 SLC17A4 SLC19A1 SLC20A1 SLC20A2 SLC22A3 SLC22A4 SLC22A5 SLC23A1 SLC23A3 SLC24A1 SLC25A1 SLC25A20 SLC25A21 SLC25A22 SLC25A23 SLC25A42 SLC25A43 SLC25A5 SLC26A2 SLC26A6 SLC27A1 SLC27A2 SLC27A4
SLC28A1 SLC29A1 SLC29A4 SLC2A1 SLC2A4RG SLC30A1 SLC30A10 SLC31A1 SLC35B2 SLC35E1 SLC35G1 SLC36A1 SLC38A4 SLC3A2 SLC40A1 SLC41A2 SLC43A2 SLC44A1 SLC46A1 SLC4A2 SLC4A9 SLC50A1 SLC51A SLC51B SLC52A3
SLC67A2 SLC6A8 SLC9A1 SLC9A7 SLCO1A2 SLCO2B1 SLCO3A1 SLCO4A1 SLTM SMAD3 SMAP1 SMG7 SMIM14 SMIM24 SMYD3 SMYD4 SNAPC3 SNN SNTB1 SNX15 SNX3 SNX30 SNX33 SOAT1 SOAT2
SOBP SOCS5 SOCS6 SOD2 SORBS1 SORL1 SOWAHB SOWAHD SP6 SP8 SPAG4 SPAG9 SPATA13 SPATS2L SPHK2 SPINT1 SPIRE2 SPMIP4 SPNS2 SPPL2A SPTBN4 SPTLC2 SQLE SQSTM1 SRD5A1
SRD5A3 SREBF1 SREBF2 SRGAP2 SRI SRMS SRPX2 SSH2 ST13 ST3GAL4 ST6GALNAC4 ST8SIA6 STAMBPL1 STARD4 STAU1 STBD1 STC2 STK11 STK17B STK24 STK39 STOM STPG1 STPG3 STRADB
STUM STYK1 SULT1A1 SULT1B1 SULT2B1 SUMO2 SUN2 SUSD6 SYAP1 SYNE4 SYNPO SYNPO2L SYPL1 SYT17 SYT7 SYT8 TAB2 TAC4 TAGLN2 TAPBP TATDN3 TAX1BP1 TBC1D14 TBC1D22A TBL1XR1
TBX3 TCEA1 TCF12 TCF20 TCF7L2 TCN2 TCTN3 TDP2 TEAD3 TEF TES TESK1 TESK2 TEX11 TFE3 TFF2 TFRC TGFA TGFB1 TGFBR1 THAP5 THNSL1 THNSL2 THRB TIAL1
TINAGL1 TINCR TJP3 TKT TLCD2 TLE3 TLN2 TM7SF2 TMBIM1 TMBIM6 TMC4 TMCC1 TMCC3 TMCO4 TMED1 TMED10 TMED4 TMED5 TMEM102 TMEM107 TMEM123 TMEM127 TMEM132B TMEM135 TMEM139
TMEM143 TMEM150B TMEM161B TMEM171 TMEM182 TMEM209 TMEM229B TMEM238L TMEM25 TMEM256 TMEM37 TMEM38B TMEM41A TMEM45B TMEM51 TMEM52 TMEM53 TMEM63C TMEM74B TMEM82 TMEM91 TMEM92 TMEM94 TMEM97 TMPRSS2
TNFRSF10A TNFRSF10D TNFRSF12A TNFRSF19 TNFRSF1A TNFRSF1B TNFRSF21 TNFSF10 TNIP1 TNK2 TNMD TNPO3 TNS4 TOB1 TOM1L2 TOMM40L TOR1AIP1 TOR1AIP2 TP53INP2 TPD52L2 TPI1 TRAF7 TRIB3 TRIM14 TRIM16
TRPM4 TRPV3 TSC22D1 TSC22D3 TSC22D4 TSEN34 TSEN54 TSKU TSPAN1 TSPAN14 TSPAN6 TSPAN7 TTYH3 TUFT1 TWSG1 TXNIP TXNRD1 TYRO3 UACA UBAC2 UBAP1 UBE2R2 UBE3B UBOX5 UBR4
UGCG UGDH UGP2 UGT1A10 UGT1A6 UGT1A8 ULBP1 ULK1 UNC119 UNC119B UNC5B UNC93B1 UQCC1 USF2 USP22 USP25 USP46 UVRAG VAMP3 VAT1 VAV2 VDAC1 VDAC2 VDR VEGFA
VEGFB VILL VLDLR VPS37A VPS37D VSIG10 VSNL1 WASF1 WASF2 WBP2 WDR44 WDR45B WDR54 WDTC1 WFDC2 WIPF3 WNT11 WSB1 WSB2 WSCD1 WWC2 XK XPO1 YBX2 YEATS2
YES1 YWHAG YWHAH YWHAQ ZBED4 ZBTB22 ZBTB46 ZBTB7A ZBTB7B ZC3H12B ZC3H12D ZCCHC14 ZCCHC17 ZDHHC18 ZFAND2A ZFAND3 ZFAND5 ZFYVE19 ZFYVE9 ZG16 ZMAT5 ZMIZ1 ZNF12 ZNF160 ZNF205
ZNF217 ZNF25 ZNF250 ZNF274 ZNF317 ZNF341 ZNF395 ZNF436 ZNF44 ZNF441 ZNF488 ZNF518B ZNF547 ZNF584 ZNF609 ZNF616 ZNF768 ZNF787 ZNF821 ZNFX1 ZP3 ZSCAN30 ZSWIM5

Down-regulated or lower (1037):
AARS2, ABAT, ABCA13, ABCC5, ABCC6, ABCF3, ABHD17A, ABITRAM, ABLIM1, ACAD9, ACE, ACHE, ACSS1, ACVRL1, ADAM19, ADAMTS15, ADCY5, ADCY6, ADCY7, ADI1, ADSS1, AGA, AGR2, AGR3, AKAP5,
AKIRIN1, ALDH3A1, ALDH3B1, ALDH5A1, ALDOB, ALG1, ALG13, ALG14, ALG6, ALPG, ALPP, AMN, AMOT, ANAPC11, ANAPC2, ANAPC4, ANAPC5, ANAPC7, ANG, ANKRD10, ANKRD13D, ANKRD36, ANKRD44, ANKS6, ANO7,
ANTXR2, ANXA1, ANXA13, ANXA2, ANXA3, ANXA5, ANXA6, AP3M1, ARF4, ARFGAP1, ARGLU1, ARHGAP12, ARHGEF1, ARHGEF10, ARHGEF10L, ARL17A, ARL8B, ARMCX3, ARPC3, ARPC5, ASAH1, ASB9, ASRGL1, ATAD3B, ATAT1,
ATOSA, ATP13A1, ATP13A4, ATP2A3, ATP6V0A2, ATPSCKMT, ATXN10, AXIN2, B3GALT2, BAIAP2, BAIAP2L2, BAZ1A, BBS7, BCAP29, BCAS1, BEND3, BRCA1, BRD8, BRF2, BRICD5, BTG2, BTNL3, C12orf75, C18orf54, C1GALT1C1,
C1orf21, C2CD5, C3orf52, C5, C6orf62, C9orf152, C9orf78, CA14, CALM1, CALU, CAPN1, CAPN8, CAPN9, CARD14, CARD16, CARD8, CASC3, CASD1, CATSPER2, CCDC144A, CCDC32, CCDC50, CCDC82, CCL2, CCN2,
CCND1, CCT2, CD200, CD44, CD55, CD96, CDC16, CDCA7, CDH17, CDH19, CDHR1, CDK7, CDV3, CENATAC, CENPO, CEP126, CEP162, CEP170B, CEP95, CFTR, CGGBP1, CHPF2, CHRM1, CHRM3, CHST2,
CKAP2, CKAP4, CLCN7, CLIC5, CLRN3, CLSTN3, CLU, CMTM6, CNKSR1, CNRIP1, COBLL1, COCH, COG2, COG5, COL9A2, COMMD2, COMP, COPB2, COPG1, CPNE4, CPT1B, CREB3L1, CREB5, CREBZF, CRELD1,
CROT, CTBP2, CTDSPL, CTSA, CTSC, CTTN, CUL4A, CUL9, CWH43, CXCL1, CXCL10, CXCL3, CXCL8, CYBRD1, CYLD, CYP1B1, CYP2C18, CYP2J2, CYP39A1, CYTH1, DAB2, DAPL1, DBN1, DCDC2, DCTN3,
DDAH1, DDB1, DDC, DDIT3, DDX1, DDX10, DDX18, DDX19B, DDX42, DDX46, DDX5, DDX52, DEPP1, DET1, DGCR8, DHFR, DHFR2, DHTKD1, DHX29, DHX57, DIS3L2, DMAP1, DMPK, DNAJB11, DNAJC10,
DNAJC9, DNMT3A, DOCK4, DPH1, DPP4, DPYSL2, DR1, DRG2, DUS1L, DUS4L-BCAP29, DUSP28, DUT, DYRK1A, E2F8, EBF4, ECD, ECT2, EDN3, EDRF1, EFCAB14, EFCAB7, EFHC1, EGF, EID1, EIF1B,
EIF2AK4, EIF2B1, EIF2B5, EIF2S1, EIF4E2, ELFN1, ELOVL7, EME2, EML2, EML4, EMSY, ENC1, ENDOD1, ENTPD4, EP400, EPHA2, EPM2AIP1, ERAS, ERCC3, ERCC6, ERMN, ERN2, ERP44, ESPNL, ESRP2,
ETNK1, EVI2B, EWSR1, EXOC3, EXOC6, EXOG, EXOSC10, EXOSC8, EXTL2, F2R, FAM111A, FAM120B, FAM13B, FAM163B, FAM171A1, FAM3C, FAM3D, FASTKD1, FASTKD5, FBXL5, FBXO25, FBXO38, FBXW2, FBXW8, FCSK,
FERMT1, FGFR3, FHDC1, FKBP15, FLNA, FMO5, FOLR3, FOXA1, FRAS1, FRMD4A, FRMD5, FSD1L, FUBP1, FUNDC2, FUS, FUT4, FZD4, GABPB1, GAK, GAL3ST3, GALNT12, GALNT5, GALNT6, GAR1, GARIN1A,
GASK1B, GATAD1, GBA1, GFUS, GGH, GIGYF1, GIT2, GJB3, GJB4, GKN2, GLMP, GLS2, GLYCTK, GNA14, GNG2, GNPNAT1, GOLGA6L9, GOLGA8B, GOLT1B, GON4L, GPR161, GPRIN3, GPX8, GRB10, GRIN2A,
GRWD1, GSPT1, GTF2B, GTF2IRD2B, GTSF1, GUCA2A, H2AZ2, H2BC12, H2BC17, H2BC21, H3C13, HABP2, HACD3, HAUS1, HDDC2, HEATR1, HEATR3, HECTD3, HEPACAM2, HIP1R, HMGN3, HMGN5, HNRNPA2B1, HNRNPA3, HNRNPH1,
HNRNPH2, HNRNPM, HNRNPR, HOXA5, HOXA7, HOXB5, HOXB6, HOXB9, HPGD, HS1BP3, HSF4, HSP90B1, HSPA4, HSPA5, HSPA8, HYOU1, IARS2, ID2, IDUA, IFIH1, IFIT1, IFT88, IL18, IL33, ILF3,
INPP4A, INTS10, INTS6, INTS6L, INTS8, IRS1, ITGA1, ITGB7, ITLN1, IVD, IVNS1ABP, IYD, JTB, KANK1, KANK2, KANK4, KAT5, KCNE3, KCNH8, KCNJ13, KCP, KDELR2, KDELR3, KDM5B, KIAA0513,
KIAA1217, KIAA1549, KIF12, KIF13A, KIF13B, KIF20B, KIF21A, KIFBP, KLHL25, KLK10, KLRC2, KPNA2, L1TD1, LAMP1, LAMTOR3, LANCL2, LARP1B, LARP7, LAS1L, LEFTY1, LIFR, LIPT2, LMO4, LPAR1, LPAR3,
LRIG1, LRIG3, LRRC2, LRRC37A2, LRRN1, LRRN2, LTF, LUC7L, LYRM2, MAB21L2, MAN2C1, MANF, MANSC1, MAOA, MAP2K6, MAP4, MAP4K4, MAPK8IP3, MAPRE2, MAT2A, MAX, MB21D2, MBTPS1, MCCC1, MCEE,
MCF2L, MCM10, MCM3, MCM5, MCOLN1, MCOLN2, MCPH1, MCTP2, MECOM, MELK, METAP1D, METTL17, METTL3, MFGE8, MFN1, MFSD1, MICALL2, MIMS2, MINDY3, MIOS, MKS1, MLKL, MMP7, MMS22L, MON2,
MPG, MPHOSPH6, MPP2, MREG, MRI1, MRPL3, MRPL35, MRPL40, MRPS10, MS4A8, MSTO1, MT1E, MT1F, MT1G, MT1H, MT1M, MT1X, MT2A, MTARC1, MTCH2, MTHFSD, MTNR1A, MTUS1, MUC2, MXD4,
MYL12A, MYL12B, MYO1A, MYO5C, N4BP2L2, NAAA, NAALADL1, NAB1, NAGLU, NAIP, NAV2, NBAS, NBPF10, NBPF14, NBPF15, NBPF19, NCBP1, NCBP3, NCOA5, NDP, NDUFB1, NEDD4L, NEIL1, NEK1, NEMF,
NEU4, NEURL1, NFE2L2, NFIA, NFKBIZ, NHS, NIPSNAP3A, NLRC5, NOL11, NOL8, NOTCH2, NOTCH2NLB, NOTCH2NLC, NPSR1, NRDE2, NSUN2, NSUN3, NT5E, NUCB2, NUDT16, NUP160, NUP205, NXF3, NXPE4, ODF2L,
OGDH, OGFOD1, OMA1, OMP, OR10J1, OSCP1, OSTC, OTC, OXER1, P3H2, PALLD, PARP11, PAWR, PAXBP1, PBX1, PCMTD1, PCMTD2, PCNT, PCSK7, PDCD11, PDE4DIP, PDGFRA, PDIA4, PEG10, PEPD,
PERCC1, PET117, PFKM, PGAP1, PGM3, PHLDB1, PHLDB2, PHTF1, PI3, PIGG, PIGM, PIK3R3, PIK3R4, PILRB, PIP5K1B, PIWIL4, PLA2G10, PLA2G2A, PLA2G4A, PLA2R1, PLAA, PLBD1, PLCB4, PLK1, PLLP,
PLPP5, PLPP6, PLS3, PLXNB1, PMEL, PMP22, PNKP, PNLIPRP2, PNPT1, PNRC2, PODXL, POLA1, POLGARF, POLR2K, POLR3E, PON2, POP5, POU2F1, PPA2, PPIL2, PPM1K, PPP1R9A, PPP3CA, PPP3R1, PPT1,
PRDM9, PRIM2, PRKAR2B, PRKX, PROS1, PRP4K, PRPF3, PRPF38B, PRPF39, PRRC1, PRRT2, PRSS50, PSMC3IP, PSMD14, PSME3, PSME4, PTGDR, PTGER2, PTMS, PTPMT1, PTPN13, PTPRU, PUS7L, PYGB, PYROXD2,
RAB11FIP2, RAB14, RAB27A, RAB27B, RAB2A, RAB38, RAB3D, RAB3IP, RABGAP1L, RABGGTA, RABL2B, RAP1GAP, RAPGEFL1, RARRES2, RASA2, RASAL1, RASGRF2, RASSF10, RASSF4, RBBP4, RBM12, RBM15B, RBM24, RBM3, RBM39,
RBM5, RBMXL1, RCAN2, RCBTB1, RCOR3, REEP1, REG4, RETREG1, RFLNA, RGS2, RINT1, RIPK3, RMDN2, RNASE1, RORA, ROS1, RPGR, RPN1, RRBP1, RRP8, RSPH4A, RUBCN, RUVBL1, RWDD2A, S100A10,
SAMD5, SBSPON, SCFD1, SCFD2, SCN8A, SCYL2, SDCCAG8, SDF2L1, SDR16C5, SEC11C, SEC13, SEC22B, SEC23IP, SEC24D, SEC31A, SEC62, SEL1L3, SELENOF, SELENOK, SELENOP, SEMA3A, SEMA4G, SEMA6D, SENP2, SEPHS1,
SEPTIN2, SEPTIN8, SERPINA2, SERPINB5, SERPINB8, SERTAD4, SESN3, SETBP1, SETD6, SETDB2, SFPQ, SFXN2, SFXN3, SGMS1, SGSM1, SH2D3A, SH3BGRL, SH3D19, SH3RF1, SH3TC2, SHKBP1, SHQ1, SHTN1, SIRT7, SKIC8,
SLC12A2, SLC15A2, SLC16A4, SLC17A9, SLC18B1, SLC1A4, SLC25A45, SLC27A3, SLC28A2, SLC2A10, SLC2A14, SLC2A2, SLC30A4, SLC30A5, SLC30A7, SLC33A1, SLC35A1, SLC35A2, SLC35B1, SLC35B4, SLC35C1, SLC36A4, SLC38A11, SLC38A6, SLC39A8,
SLC44A4, SLC44A5, SLC46A3, SLC60A1, SLC6A14, SLC6A20, SLC6A7, SLC7A2, SLF2, SMAD9, SMAGP, SMARCAD1, SMARCE1, SMC4, SMIM30, SMPDL3B, SNAP23, SNPH, SNRNP70, SNRPG, SNX19, SOAT1, SORBS2, SORD, SOSTDC1,
SPACA4, SPAG1, SPAG16, SPATA6L, SPDEF, SPDYE2, SPIN3, SPIN4, SPINK5, SPNS1, SPON1, SPPL2B, SPRTN, SPRY2, SPTAN1, SPTBN1, SPTBN5, SPTSSB, SRFBP1, SRP19, SRP54, SRRT, SRSF1, SRSF10, SRSF11,
SRSF2, SRSF6, SRSF7, SSR3, ST3GAL2, ST6GAL1, ST6GALNAC1, STARD10, STARD3NL, STARD5, STIM1, STIM2, STMN1, STX19, STX2, STXBP3, STXBP5, STXBP6, SULF2, SUSD2, SYMPK, SYNE2, SYTL2, SYTL4, TACC1,
TACSTD2, TAF13, TAF15, TAF1A, TAF4B, TAGLN, TBL1X, TBXAS1, TCAF1, TCAIM, TCEAL8, TCERG1, TCTN2, TEPSIN, TFAP2C, TGFBI, THADA, THBS1, THEM4, THUMPD3, TIA1, TIMP4, TM4SF5, TM9SF1, TM9SF2,
TM9SF3, TMBIM4, TMEM138, TMEM14B, TMEM168, TMEM212, TMEM263, TMEM33, TMEM59, TMEM62, TMEM72, TMEM98, TMEM9B, TMPRSS4, TMT1A, TMT1B, TNNT2, TNRC18, TOP2B, TP53BP1, TP53I3, TP53RK, TPD52, TPM1, TPM3,
TPM4, TPP2, TRA2A, TRAPPC12, TRERF1, TRIM13, TRIM29, TRIQK, TRMU, TRNT1, TRPM5, TSLIG1, TSLIG3A, TSPAN12, TSPAN13, TTC12, TTC13, TTC21A, TTC3, TTC39A, TTC39C, TTC6, TTC9, TTR, TUBA1A,
TUBB2A, TWNK, TXNDC9, TXNRD2, UBAP2, UBD, UBE2J1, UBQLN2, UBXN11, UBXN2B, UFD1, UGT2A3, UGT2B17, UGT2B7, UHRF1, UHRF2, ULK3, UNC13B, UNC93A, USP13, USP2, USP21, USP38, USP48, USP7,
USPL1, UTP20, UTP6, UTRN, VANGL1, VCF2, VCPKMT, VEPH1, VIPR2, VMAC, VPS29, VPS50, VSIG2, VSTM5, VWA8, WARS1, WASHC2A, WASHC2C, WASHC5, WDR11, WDR19, WDR36, WDR4, WDR81, WIPI1,
WNK2, WNK4, WRN, XBP1, XKR5, YAE1, YIPF4, YIPF5, YLPM1, YWHAB, ZBTB11, ZBTB44, ZBTB7C, ZC3H14, ZDHHC13, ZDHHC6, ZFP36L2, ZHX3, ZKSCAN2, ZMPSTE24, ZNF165, ZNF195, ZNF207, ZNF223, ZNF260,
ZNF276, ZNF316, ZNF561, ZNF587B, ZNF622, ZNF704, ZNF711, ZNF716, ZNF746, ZRSR2, ZWILCH, ZWINT

Study: GSE198434
